Gene set: CPC014 HEPG2 6H-s1018-10.0
Species: Homo sapiens
Database: Enrichr library LINCS L1000 Chem Pert
Set type: genes differentially expressed after treatment with a drug or compound
Resource: https://clue.io/

Up-regulated or higher (47):
FN1, LCN2, GAA, ATG9A, KLK8, RAB11B, DNAI2, APOE, APRT, CHRDL1, CASC3, LOXL1, CALD1, BCL6, CACYBP, ELAVL2, NR1H2, KCNK1, CCND3, ADH5, ENC1, FBXO24, HRC, GNB5, CCNH,
CREB3L1, AKAP8, DDB2, DSG2, AHR, BIN3-IT1, DNM1, GTF2E2, CASP6, DAP, NRTN, ASB4, EP400, CCHCR1, CLPX, PPP2R5B, CPN2, ABCA6, ASPN, APOBR, NMT1, CYP2A7

Down-regulated or lower (64):
- ADGRA2 (adhesion G protein-coupled receptor A2)
- ALDH3A2 (aldehyde dehydrogenase 3 family member A2)
- ANK2 (ankyrin 2)
- APEH (acylaminoacyl-peptide hydrolase)
- ATP6V1D (ATPase H+ transporting V1 subunit D)
- ATXN3 (ataxin 3)
- AURKA (aurora kinase A)
- BTF3P11 (basic transcription factor 3 pseudogene 11)
- CARTPT (CART prepropeptide)
- CDC16 (cell division cycle 16)
- CDC40 (cell division cycle 40)
- CDK10 (cyclin dependent kinase 10)
- COPZ2 (coat protein complex I subunit zeta 2)
- CUL9 (cullin 9)
- DNAH17 (dynein axonemal heavy chain 17)
- DNAH6 (dynein axonemal heavy chain 6)
- DNAH9 (dynein axonemal heavy chain 9)
- DYNC1LI2 (dynein cytoplasmic 1 light intermediate chain 2)
- ECEL1 (endothelin converting enzyme like 1)
- EDA2R (ectodysplasin A2 receptor)
- EML3 (EMAP like 3)
- FGFR1 (fibroblast growth factor receptor 1)
- FLJ42627 (uncharacterized LOC645644)
- FUBP1 (far upstream element binding protein 1)
- GNA15 (G protein subunit alpha 15)
- HNRNPL (heterogeneous nuclear ribonucleoprotein L)
- ID4 (inhibitor of DNA binding 4)
- IPO13 (importin 13)
- ITGA2 (integrin subunit alpha 2)
- KAT7 (lysine acetyltransferase 7)
- KHDRBS3 (KH RNA binding domain containing, signal transduction associated 3)
- KRAS (KRas proto-oncogene, GTPase)
- KRT31 (keratin 31)
- LDLRAP1 (low density lipoprotein receptor adaptor protein 1)
- MAP2K2 (mitogen-activated protein kinase kinase 2)
- MEIS3P1 (Meis homeobox 3 pseudogene 1)
- MRM1 (mitochondrial rRNA methyltransferase 1)
- MTMR7 (myotubularin related protein 7)
- NBR1 (NBR1 autophagy cargo receptor)
- NCAPD2 (non-SMC condensin I complex subunit D2)
- NCR3 (natural cytotoxicity triggering receptor 3)
- NOLC1 (nucleolar and coiled-body phosphoprotein 1)
- NOX4 (NADPH oxidase 4)
- NPEPL1 (aminopeptidase like 1)
- NQO2 (N-ribosyldihydronicotinamide:quinone dehydrogenase 2)
- OR10J1 (olfactory receptor family 10 subfamily J member 1)
- PKLR (pyruvate kinase L/R)
- PPP1R14B (protein phosphatase 1 regulatory inhibitor subunit 14B)
- PRDM16 (PR/SET domain 16)
- PRDX3 (peroxiredoxin 3)
- RBKS (ribokinase)
- REEP4 (receptor accessory protein 4)
- RETREG2 (reticulophagy regulator family member 2)
- RFX5 (regulatory factor X5)
- RNPS1 (RNA binding protein with serine rich domain 1)
- RPA1 (replication protein A1)
- RREB1 (ras responsive element binding protein 1)
- SMG7-AS1 (SMG7 antisense RNA 1)
- WNT6 (Wnt family member 6)
- WNT7A (Wnt family member 7A)
- WSB2 (WD repeat and SOCS box containing 2)
- ZNF148 (zinc finger protein 148)
- ZNF821 (zinc finger protein 821)
- ZNF83 (zinc finger protein 83)
